# CRCGN010_HEPG2_24H:F02

Organism: Homo sapiens
Source: Harmonizome dataset Carcinogenome Chemical Perturbation Carcinogenicity Signatures
Set type: small molecule perturbation
Association: gene-small molecule perturbation associations by differential expression of gene following small molecule perturbation
Measurement: gene expression by L1000 assay

1-nitrosoazocane 10.55 um perturbation at 24 h in HEPG2 (Carcinogenome)

Increased expression (42):
- RPP38 (ribonuclease P/MRP subunit p38)
- CHMP6 (charged multivesicular body protein 6)
- E2F2 (E2F transcription factor 2)
- ST3GAL5 (ST3 beta-galactoside alpha-2,3-sialyltransferase 5)
- HERC6 (HECT and RLD domain containing E3 ubiquitin protein ligase family member 6)
- P4HTM (prolyl 4-hydroxylase, transmembrane)
- PLCB3 (phospholipase C beta 3)
- GPATCH8 (G-patch domain containing 8)
- NMU (neuromedin U)
- PAF1 (PAF1 component of Paf1/RNA polymerase II complex)
- PRR15L (proline rich 15 like)
- PACSIN3 (protein kinase C and casein kinase substrate in neurons 3)
- PEX11A (peroxisomal biogenesis factor 11 alpha)
- GSTZ1 (glutathione S-transferase zeta 1)
- SOCS2 (suppressor of cytokine signaling 2)
- RRS1 (regulator of ribosome synthesis 1)
- EDN1 (endothelin 1)
- CYB561 (cytochrome b561)
- LOC122526780 (uncharacterized LOC122526780)
- MAP7 (microtubule associated protein 7)
- ZNF318 (zinc finger protein 318)
- GPER1 (G protein-coupled estrogen receptor 1)
- SORBS3 (sorbin and SH3 domain containing 3)
- TGFBR2 (transforming growth factor beta receptor 2)
- MAPKAPK5 (MAPK activated protein kinase 5)
- DDX42 (DEAD-box helicase 42)
- PWP2 (PWP2 small subunit processome component)
- NUDT9 (nudix hydrolase 9)
- HLA-DMA (major histocompatibility complex, class II, DM alpha)
- EPB41L2 (erythrocyte membrane protein band 4.1 like 2)
- PFKL (phosphofructokinase, liver type)
- PRPF18 (pre-mRNA processing factor 18)
- PMM2 (phosphomannomutase 2)
- TIAM1 (TIAM Rac1 associated GEF 1)
- EZH2 (enhancer of zeste 2 polycomb repressive complex 2 subunit)
- GTF2IRD1 (GTF2I repeat domain containing 1)
- LOC102724560 (cystathionine beta-synthase like)
- INPP4B (inositol polyphosphate-4-phosphatase type II B)
- JADE2 (jade family PHD finger 2)
- C1RL (complement C1r subcomponent like)
- DUSP3 (dual specificity phosphatase 3)
- CHAC1 (ChaC glutathione specific gamma-glutamylcyclotransferase 1)

Decreased expression (25):
ZNF586, ANKRD10, DHRS7, KDM3A, CNDP2, DSG2, MRPS2, IARS2, CCDC86, CCNB1, LOC124907782, PKIG, CHMP4B, SNX11, PLEKHJ1, PPP2R3C, FIS1, EIF5, ITGB1BP1, CCNB2, HERPUD1, METTL1, FOS, DDIT4, ZBTB11
